Organism: Homo sapiens
Source: Enrichr library LINCS L1000 Chem Pert
Set type: genes differentially expressed after treatment with a drug or compound
Resource: https://clue.io/

Up-regulated or higher (78):
ABHD2, ALDH1A2, ALDH1A3, AQP3, CAPN2, CCN1, CCN2, CD9, CEACAM1, CEACAM6, CLEC2B, CRISP3, CXCL1, CXCL8, CYB561, DKK1, DNAJC12, DUSP6, EGR1, EMP1, FHL2, FOSL1, GLIPR1, GLRX, GRB10,
IER3, INPP1, INPP4B, ITGA5, JMJD6, KRT18, LAMC2, LCN2, LEF1, LRP10, LXN, LYN, MAFF, MARCKS, MINDY1, MMP7, MT1F, MT1H, MT1X, MUC1, MYO6, NEFM, NT5E, PDLIM5, PDZK1IP1,
PHLDA1, PHLDA2, PLAT, PLAUR, PRSS3, RGS4, S100A2, S100A6, SERPINB5, SERPINB6, SERPINE1, SH3BGRL3, SLC44A4, SOX4, SPOCK1, STEAP1, SYT1, TACSTD2, TCN1, TFPI, TGFBR2, THBS1, TM4SF1, TMPRSS2, TOMM34,
TSPAN8, TXNIP, VCL

Down-regulated or lower (46):
- ADH1B (alcohol dehydrogenase 1B (class I), beta polypeptide)
- ASCL1 (achaete-scute family bHLH transcription factor 1)
- CEBPA (CCAAT enhancer binding protein alpha)
- CES1 (carboxylesterase 1)
- CLU (clusterin)
- COL3A1 (collagen type III alpha 1 chain)
- CPE (carboxypeptidase E)
- CXADR (CXADR cell adhesion molecule)
- CYB5A (cytochrome b5 type A)
- DBI (diazepam binding inhibitor, acyl-CoA binding protein)
- DHCR7 (7-dehydrocholesterol reductase)
- DMD (dystrophin)
- DPT (dermatopontin)
- EFEMP1 (EGF-like fibulin extracellular matrix protein 1)
- FGFR3 (fibroblast growth factor receptor 3)
- FZD5 (frizzled class receptor 5)
- GLUL (glutamate-ammonia ligase)
- GPER1 (G protein-coupled estrogen receptor 1)
- GPNMB (glycoprotein nmb)
- GPX3 (glutathione peroxidase 3)
- GSTA4 (glutathione S-transferase alpha 4)
- GSTT1 (glutathione S-transferase theta 1)
- HERC5 (HECT and RLD domain containing E3 ubiquitin protein ligase 5)
- HMGCS1 (3-hydroxy-3-methylglutaryl-CoA synthase 1)
- HMOX1 (heme oxygenase 1)
- HSPB8 (heat shock protein family B (small) member 8)
- IFIT1 (interferon induced protein with tetratricopeptide repeats 1)
- IGFBP2 (insulin like growth factor binding protein 2)
- IMPA2 (inositol monophosphatase 2)
- KLK5 (kallikrein related peptidase 5)
- LAMP3 (lysosome associated membrane protein 3)
- LRIG1 (leucine rich repeats and immunoglobulin like domains 1)
- MATN2 (matrilin 2)
- MX1 (MX dynamin like GTPase 1)
- NFKBIA (NFKB inhibitor alpha)
- OLFM1 (olfactomedin 1)
- PTPRZ1 (protein tyrosine phosphatase receptor type Z1)
- RRAS2 (RAS related 2)
- SCD (stearoyl-CoA desaturase)
- SCGB2A1 (secretoglobin family 2A member 1)
- SERPINA6 (serpin family A member 6)
- SUB1 (SUB1 regulator of transcription)
- TSPAN7 (tetraspanin 7)
- UCP2 (uncoupling protein 2)
- VAV3 (vav guanine nucleotide exchange factor 3)
- VDAC1 (voltage dependent anion channel 1)

Gene list: LJP005 HEPG2 24H-PLX-4720-0.37
